Organism: Mus musculus
Source: Enrichr library HDSigDB Mouse 2021
Set type: gene signatures collected for Huntington's disease research
Resource: https://www.hdinhd.org/

Genes (19):
- Dsp (desmoplakin)
- Htr2c (5-hydroxytryptamine (serotonin) receptor 2C)
- Insyn2b (inhibitory synaptic factor family member 2B)
- Kcng1 (potassium voltage-gated channel, subfamily G, member 1)
- Klhl14 (kelch-like 14)
- Lrrc55 (leucine rich repeat containing 55)
- Lrrn3 (leucine rich repeat protein 3, neuronal)
- Olfm3 (olfactomedin 3)
- Pcdh20 (protocadherin 20)
- Pcdhb16 (protocadherin beta 16)
- Pcdhga2 (protocadherin gamma subfamily A, 2)
- Pcsk1 (proprotein convertase subtilisin/kexin type 1)
- Pou6f2 (POU domain, class 6, transcription factor 2)
- Rprm (reprimo, TP53 dependent G2 arrest mediator candidate)
- Sfmbt2 (Scm-like with four mbt domains 2)
- Slitrk6 (SLIT and NTRK-like family, member 6)
- Stmn2 (stathmin-like 2)
- Tnnt2 (troponin T2, cardiac)
- Wt1 (WT1 transcription factor)

Set: Up-regulated Genes In HdhQ111 Vs WT Mice GSE97101
Study: GSE97101
